Gene set: BRD-K44562105
Species: Homo sapiens
Database: Harmonizome dataset LINCS L1000 CMAP Chemical Perturbation Consensus Signatures
Set type: small molecule perturbation
Association: gene-small molecule associations by differential expression of gene following small molecule perturbation
Measurement: gene expression by L1000 assay

Increased expression (8):
DCUN1D4, PAN2, IDE, LYZL6, KITLG, TAFAZZIN, ZNF467, IKBKG

Decreased expression (2):
CDC20 SIRT3
